ZBTB16
Homo sapiens, Harmonizome dataset LINCS L1000 CMAP CRISPR Knockout Consensus Signatures

zinc finger and BTB domain containing 16. This gene is a member of the Krueppel C2H2-type zinc-finger protein family and encodes a zinc finger transcription factor that contains nine Kruppel-type zinc finger domains at the carboxyl terminus. This protein is located in the nucleus, is involved in cell cycle progression, and interacts with a histone deacetylase. Specific instances of aberrant gene rearrangement at this locus have been associated with acute promyelocytic leukemia (APL). Alternate transcriptional splice variants have been characterized. [provided by RefSeq, Jul 2008] (NCBI Entrez Gene Database, 7704)

Link: https://ncbi.nlm.nih.gov/gene/7704
Set type: gene perturbation
Association: gene-gene associations by differential expression of gene A following perturbation of gene B
Measurement: gene expression by L1000 assay

Increased expression (249):
USP7, MYH11, NFATC3, GAPDH, CXCL14, SFTPA2, CEACAM6, HOPX, SERINC5, SFTPC, CEACAM5, ADGRF5, DEGS1, RGS5, PPL, CD93, SFTPB, TFF3, TPSAB1, SIDT2, CBX1, HNRNPA3, CREBBP, EMP2, MGP,
TOX3, SLIT2, NAV2, AEBP1, CST6, SLC39A8, ANOS1, DOCK9, FBLN1, KDM5D, MAF, PTCH1, SFTPD, ACTA2, MLPH, FRZB, A2M, NPIPA1, ZDHHC11, NVL, SLC26A2, MFHAS1, SPARCL1, NDNF, EXPH5,
DCLK1, ASPN, ZDHHC6, NCOR2, NOTCH3, STK26, PKD1P1, AHNAK2, PDXDC1, NEBL, DPYSL3, PRRC2C, CELSR1, PLA1A, LONP2, SLC16A6, ETS2, ADCY9, AFF1, PAPSS2, AGR2, LIMCH1, TNS3, GREM1, HSD17B4,
FZD10, TENT5A, CYB5A, SEC14L1, JAG1, SYT17, ABHD2, LMO3, DNAJA3, CES1, EPHX3, AQP3, HPGD, EIF1AY, PBX3, KDR, PSMD11, TYRP1, NCOA6, RMND5A, HNRNPU, ALDH3A2, YY1AP1, HNRNPA2B1, HMGB3,
SPINK5, RAPGEF5, CHP1, CYP2B6, MACF1, JAM3, AOPEP, LAMP5, TPD52, NSD2, LGR5, PRPF3, NR2F1, TACC2, MID1, SERPINB4, SMARCC2, AOC3, SRRM2, GOLGA8H, PNN, PDZRN3, COL14A1, ADGRG2, LPCAT1,
PER2, ACSL5, IRS2, ESRP2, FAM193A, ZC3H4, CST1, VWF, EDNRA, CPA3, TPP1, MAP7, SPRR2B, RUFY3, GSE1, PLN, PIEZO2, SCNN1B, TGOLN2, ACSL1, RAP2A, RREB1, KRT1, DPYSL2, CDH1,
MICAL2, ZC3H11A, ZNF638, CALML3, MTUS1, PLXND1, ABCC1, ZNF185, C4BPA, SLURP1, RXRA, KCNN2, RAPSN, PIK3C2B, GGCT, RET, MED1, TMEM131, ABCG1, DSP, SLC39A6, ENC1, C7, ADAR, TMC5,
ARL4A, GPNMB, KANK2, SCGB1A1, NEK9, HDAC1, ECPAS, ATP8A1, ABCA3, SUV39H1, IGF1, TPPP3, MPPED2, WDTC1, TIMP3, EFNB2, SMC1A, ADH1B, BRD8, PNISR, ATP1A1, CDK5RAP3, FAM120A, PRKDC, MCCC2,
MRTFB, CHRNA3, FUBP1, SCD5, HSD17B6, LY6D, ZCCHC2, NEDD9, COLEC12, TCF12, CPT1A, RALGAPA1, BICRAL, NOTCH2, FBLN2, FNBP1, HNRNPR, CDC25B, LRP4, TRIO, CTSA, DDX17, HNRNPH3, TNS1, DMBT1,
RPRD2, KANK1, APLP2, IL20RA, HNRNPD, TBL1X, SUGP2, DSG1, SPRR1B, LUC7L3, PRKAR1A, LTBP1, PUM1, NME3, PIR, LEF1, CTSK, TGM2, SPG11, ELOB, KLK2, CDH5, DROSHA, R3HDM1

Decreased expression (250):
LTF, CA2, KRT19, ANXA3, LCN2, CXCL8, KRT7, TPM4, S100A8, GSTM3, DHRS2, TIMM22, EVI2A, ANXA1, MXRA7, IFRD2, PITX3, FST, BTF3P11, MT1F, S100A9, F2RL1, CEACAM8, BLNK, CRYAB,
SERPINB2, ACAT2, POLR2D, DNAJC6, MT1G, ATF3, HHEX, ACTN1, DHRS3, ADD3, LYZ, CDC42, AREG, SOD2, STK17A, MRPS16, YPEL5, SNCA, MAMLD1, SGPP1, AK4, PLOD2, GOLT1B, PRKAR2B, VTCN1,
XIC, ANPEP, LSP1, H1-2, PENK, CSTA, MGAM, ALAS2, TFPI2, GPX1, TNNT1, KCNJ16, CD59, CYBRD1, ASNS, UGT2B28, SLN, CSRP3, MS4A3, TRAM1, ANO10, GLIPR1, TNFAIP8, MAP1LC3B, SLC4A1,
PLA2G2A, SIRT3, BAD, PROM1, KLRB1, PLSCR1, DOK5, NT5E, PEG3, MMD, KRT8, VNN1, MICB, MT1X, ANXA2, ASPH, SERPINB1, PLAU, PPBP, HBD, DEFB1, FHL1, MT1E, DSE, H2AC6,
CPVL, SYNGR3, RMDN1, PEA15, C1QBP, GPR65, PLIN2, MLF1, SPINK4, PLBD1, PLAUR, CLDN7, KRT18, IRF1, IL15, DCK, RARRES1, SLC5A6, DNAJB9, TGFBR2, CTSS, SELL, NLRP2, PLGRKT, PDP1,
ZNF91, SELENOP, MMP9, TUBB2A, PTHLH, GABRP, SERPINB8, FEZ1, CD58, TNFSF10, PKM, FPGS, CEMIP, LGALS4, SLC2A5, RASGRP1, MYBPC1, MT1HL1, PDE4B, GFAP, FAM171A1, HIGD1A, TCL1A, RPS5, PADI2,
COMMD8, GNLY, C1orf54, SELENOT, BLVRB, NPC2, MNDA, CAPG, GAP43, CCNB1IP1, PLK2, MAL, CXCL10, KLK5, ERGIC2, SRPX2, ELK3, AFP, BID, B3GNT2, COPE, MMP8, ELL2, TSPAN6, VAMP5,
ISG20, TPD52L1, RSL24D1, LACTB2, AGT, CCL20, PXDN, RAP1B, TWF1, MS4A6A, EREG, FJX1, RHOB, PLAAT4, DEFA4, CCR7, TMT1A, CAPZA2, IFT20, FCGBP, MRPS12, YAP1, CGRRF1, TMEM126B, RORA,
PITPNC1, CRIPT, DERL2, PPP1R15A, DRC9, LY96, GYPC, FHIT, CDC37L1, EIF5A, GALNT3, NAMPT, IFITM3, PDCD10, FPR1, S100P, ZNF226, ACSS3, SLC4A4, IL32, AZGP1, GCA, FKBP14, WASF1, GATM,
CYBB, FLT3, CD86, SAMSN1, GZMB, G0S2, GMPR, F3, APOBEC3G, MAT2B, BEX4, UCP2, AP1S1, TMOD1, TMEM242, MYL1, STAT4, GPR88, PPIF, CASP10, BTG3, FCN1, BIN1, SC5D, ZYX
